# SA-1455884

Organism: Homo sapiens
Source: Harmonizome dataset LINCS L1000 CMAP Chemical Perturbation Consensus Signatures
Set type: small molecule perturbation
Association: gene-small molecule associations by differential expression of gene following small molecule perturbation
Measurement: gene expression by L1000 assay

Increased expression (1):
- RPS4Y1 (ribosomal protein S4 Y-linked 1)
